Organism: Homo sapiens
Source: Enrichr library Table Mining of CRISPR Studies
Set type: hits from tables of published CRISPR screens

Genes (9):
PRDM1, CACNA1A, GATAD2A, CBX7, JAK2, SMYD1, EXT1, BRCA1, JAK1

Set: Mef immortalized driver lines mutations, PMC5666318 (Table1)
Study: PMC5666318
